Gene list: CPC001 HA1E 6H-ic 261-10.0
Species: Homo sapiens
Database: Enrichr library LINCS L1000 Chem Pert
Set type: genes differentially expressed after treatment with a drug or compound
Resource: https://clue.io/

Up-regulated or higher (40):
ACAA2, ACD, ADCY2, ALDH7A1, ANAPC13, ANKRA2, ARHGAP19, ARHGAP22, ARHGAP28, ATP2B4, ATP6V0A1, CCKBR, CEP76, COPZ1, EXOG, FOXG1, GNA15, HEMK1, IFT122, IMPG1, KIAA0319L, KLHL9, LAMA2, LAP3, NFKBIB,
NPEPL1, OGT, PAGR1, PDIA5, PPP1R14B, PRPF18, PSG1, RPA1, RREB1, SIGLEC8, SOX11, TBC1D1, TBPL1, TSKU, UCP3

Down-regulated or lower (42):
- ACKR4 (atypical chemokine receptor 4)
- ADA (adenosine deaminase)
- ADRA1A (adrenoceptor alpha 1A)
- AGXT (alanine--glyoxylate aminotransferase)
- ANO10 (anoctamin 10)
- ANPEP (alanyl aminopeptidase, membrane)
- AOAH (acyloxyacyl hydrolase)
- APIP (APAF1 interacting protein)
- ARHGAP35 (Rho GTPase activating protein 35)
- ARPC4 (actin related protein 2/3 complex subunit 4)
- ASMTL (acetylserotonin O-methyltransferase like)
- ATXN7L1 (ataxin 7 like 1)
- BBIP1 (BBSome interacting protein 1)
- CHRNB1 (cholinergic receptor nicotinic beta 1 subunit)
- COQ8A (coenzyme Q8A)
- CPS1 (carbamoyl-phosphate synthase 1)
- CPS1-IT1 (CPS1 intronic transcript 1)
- CUL5 (cullin 5)
- CYP4B1 (cytochrome P450 family 4 subfamily B member 1)
- CYP4F11 (cytochrome P450 family 4 subfamily F member 11)
- DAP (death associated protein)
- DDX3X (DEAD-box helicase 3 X-linked)
- DNAJC9 (DnaJ heat shock protein family (Hsp40) member C9)
- EPX (eosinophil peroxidase)
- ERG28 (ergosterol biosynthesis 28 homolog)
- FAM163A (family with sequence similarity 163 member A)
- FANCI (FA complementation group I)
- FDPS (farnesyl diphosphate synthase)
- GM2A (ganglioside GM2 activator)
- GREM2 (gremlin 2, DAN family BMP antagonist)
- GTF2E2 (general transcription factor IIE subunit 2)
- HFE (homeostatic iron regulator)
- HNRNPA3 (heterogeneous nuclear ribonucleoprotein A3)
- IL16 (interleukin 16)
- MAPKAPK2 (MAPK activated protein kinase 2)
- NUS1P3 (NUS1 pseudogene 3)
- PPP1R17 (protein phosphatase 1 regulatory subunit 17)
- PTK2B (protein tyrosine kinase 2 beta)
- PTPRF (protein tyrosine phosphatase receptor type F)
- RECK (reversion inducing cysteine rich protein with kazal motifs)
- SPAG7 (sperm associated antigen 7)
- TP53BP1 (tumor protein p53 binding protein 1)
